Organism: Homo sapiens
Source: Harmonizome dataset DeepCoverMOA Drug Mechanisms of Action
Set type: drug perturbation
Association: gene-small molecule associations by differential expression of gene following small molecule perturbation
Measurement: protein expression by mass spectrometry

High expression (100):
- KLHL23 (kelch like family member 23)
- POLQ (DNA polymerase theta)
- NAV2 (neuron navigator 2)
- LANCL3 (LanC like family member 3)
- LRRK1 (leucine rich repeat kinase 1)
- SLC39A8 (solute carrier family 39 member 8)
- ZSCAN32 (zinc finger and SCAN domain containing 32)
- ZNF7 (zinc finger protein 7)
- SLF1 (SMC5/6 complex localization factor 1)
- ZNF655 (zinc finger protein 655)
- GPN2 (GPN-loop GTPase 2)
- TMEM106C (transmembrane protein 106C)
- LGALSL (galectin like)
- FAM89A (family with sequence similarity 89 member A)
- LYST (lysosomal trafficking regulator)
- AREL1 (apoptosis resistant E3 ubiquitin protein ligase 1)
- KCTD6 (potassium channel tetramerization domain containing 6)
- NUDT18 (nudix hydrolase 18)
- PWWP2B (PWWP domain containing 2B)
- GPR161 (G protein-coupled receptor 161)
- SLC6A8 (solute carrier family 6 member 8)
- DPY19L2 (dpy-19 like 2)
- OSBPL1A (oxysterol binding protein like 1A)
- MACIR (macrophage immunometabolism regulator)
- SMPD1 (sphingomyelin phosphodiesterase 1)
- DHRS2 (dehydrogenase/reductase 2)
- MASTL (microtubule associated serine/threonine kinase like)
- FAM221A (family with sequence similarity 221 member A)
- MYH15 (myosin heavy chain 15)
- ATP8B2 (ATPase phospholipid transporting 8B2)
- STARD4 (StAR related lipid transfer domain containing 4)
- E2F1 (E2F transcription factor 1)
- ZNF652 (zinc finger protein 652)
- ZNF367 (zinc finger protein 367)
- PDE7A (phosphodiesterase 7A)
- MSX2 (msh homeobox 2)
- TMEM64 (transmembrane protein 64)
- IL17RB (interleukin 17 receptor B)
- PLEKHG4 (pleckstrin homology and RhoGEF domain containing G4)
- ZNF503 (zinc finger protein 503)
- PTGES (prostaglandin E synthase)
- ARID3A (AT-rich interaction domain 3A)
- HIF1A (hypoxia inducible factor 1 subunit alpha)
- TMPPE (transmembrane protein with metallophosphoesterase domain)
- CDC37 (cell division cycle 37, HSP90 cochaperone)
- MIIP (migration and invasion inhibitory protein)
- ATP2C2 (ATPase secretory pathway Ca2+ transporting 2)
- CES2 (carboxylesterase 2)
- TLE1 (TLE family member 1, transcriptional corepressor)
- R3HDM4 (R3H domain containing 4)
- GJB3 (gap junction protein beta 3)
- PCDHGA10 (protocadherin gamma subfamily A, 10)
- PNKD (PNKD metallo-beta-lactamase domain containing)
- FBXO44 (F-box protein 44)
- MIEF1 (mitochondrial elongation factor 1)
- GXYLT1 (glucoside xylosyltransferase 1)
- MYL3 (myosin light chain 3)
- GALNT13 (polypeptide N-acetylgalactosaminyltransferase 13)
- MT-CO1 (mitochondrially encoded cytochrome c oxidase I)
- SPIDR (scaffold protein involved in DNA repair)
- CRYBG2 (crystallin beta-gamma domain containing 2)
- DNPEP (aspartyl aminopeptidase)
- PARP8 (poly(ADP-ribose) polymerase family member 8)
- CTDSP1 (CTD small phosphatase 1)
- AKR1C3 (aldo-keto reductase family 1 member C3)
- MLLT10 (MLLT10 histone lysine methyltransferase DOT1L cofactor)
- TSPAN4 (tetraspanin 4)
- MAML1 (mastermind like transcriptional coactivator 1)
- ZNF335 (zinc finger protein 335)
- CSNK1G2 (casein kinase 1 gamma 2)
- LRRC45 (leucine rich repeat containing 45)
- PRUNE2 (prune homolog 2 with BCH domain)
- GRK3 (G protein-coupled receptor kinase 3)
- ALDH1A1 (aldehyde dehydrogenase 1 family member A1)
- AHI1 (Abelson helper integration site 1)
- RPUSD1 (RNA pseudouridine synthase domain containing 1)
- DOCK10 (dedicator of cytokinesis 10)
- HKDC1 (hexokinase domain containing 1)
- NFKBIE (NFKB inhibitor epsilon)
- COL7A1 (collagen type VII alpha 1 chain)
- PABIR1 (PP2A Aalpha (PPP2R1A) and B55A (PPP2R2A) interacting phosphatase regulator 1)
- ZKSCAN4 (zinc finger with KRAB and SCAN domains 4)
- KLHL22 (kelch like family member 22)
- ZNF280B (zinc finger protein 280B)
- VCF1 (VCP nuclear cofactor family member 1)
- CCNA1 (cyclin A1)
- PLD6 (phospholipase D family member 6)
- RNASEH2C (ribonuclease H2 subunit C)
- KIFC3 (kinesin family member C3)
- SORBS1 (sorbin and SH3 domain containing 1)
- BBS1 (Bardet-Biedl syndrome 1)
- GNPTG (N-acetylglucosamine-1-phosphate transferase subunit gamma)
- DCLRE1A (DNA cross-link repair 1A)
- NTAN1 (N-terminal asparagine amidase)
- SUPT7L (SPT7 like, STAGA complex subunit gamma)
- TIMCC (TIM double twin CX3C motif chaperone)
- PRSS8 (serine protease 8)
- LRRC58 (leucine rich repeat containing 58)
- SLC43A3 (solute carrier family 43 member 3)
- ARAP2 (ArfGAP with RhoGAP domain, ankyrin repeat and PH domain 2)

Low expression (99):
FAT4, DPYSL2, RALGAPA2, COL17A1, SDR16C5, SERF2, KPNA5, PLXNA3, CCDC112, ZNF566, PBLD, FKBP14, MT1X, NBPF20, ENTPD2, DNPH1, TCF19, APOBEC3G, ARSK, PRMT2IP, LMBR1, ZNF689, ZNF672, GNB5, TRANK1,
ZBTB38, ALK, FYRD1, PTTG1IP, MIPOL1, FKBP1A, DNAJB9, ADSS1, HSBP1, FITM2, PAH, FTL, ZNF189, CDK11A, LTBR, SAXO6, SHC4, SLC25A39, ATP13A2, BAIAP2, C1QTNF3, CCDC158, IER5L, CENPT, ISL2,
TACSTD2, TNFAIP8, ZEB1, ABCA12, PIP, LSM10, OGG1, CLTCL1, CDK10, EXPH5, MT1E, SP6, ENTREP3, ANGPTL4, SLC3A2, RNF41, ATXN1L, RABEP2, H1-4, RAB33B, MGA, POF1B, NMRK1, CCDC150, MT1L,
PGK2, BRD8, KCTD17, FKRP, PRMT6, GMIP, ABHD17C, MB21D2, TRIM32, APOE, N4BP2L2, ZNF408, IFT88, PIP4P2, IRX4, MED8, SMAP1, MAP3K1, ARID5B, PLXND1, PLEKHJ1, CRADD, PIGL, GALNT11

Gene list: MERCK544
Link: https://pubchem.ncbi.nlm.nih.gov/compound/3630776
